Sip1 Lens Knockout GSE49949
Mus musculus, Enrichr library RNA-Seq Disease Gene and Drug Signatures from GEO

Study: GSE49949
Set type: genes differentially expressed between conditions of a GEO RNA-seq study
Resource: http://www.ncbi.nlm.nih.gov/geo/

Up-regulated or higher (499):
Prrc2c, Prdx2, Maea, Dnmt1, Ywhah, Rangap1, Gas6, Cotl1, Polr2a, Jpt2, Cadm1, Copa, Dst, Rpsa-ps10, Tpr, Slc2a1, Mdh1, GM20390, Lamc1, Ctsd, Tpi1, Abcf1, Gm9843, Lama5, Pgk1,
Dock5, Racgap1, Gm15459, Myh10, Nomo1, Cul4a, Mki67, Peg3, Macroh2a2, Pa2g4, Epb41l2, Pals2, Magi2, Ergic1, Bmp7, Ptma, Eif4g2, Cnot1, Cs, Rad23b, Lama1, Rpl10, Igf2, Stac2, Pxdn,
Dkk3, Hsp90b1, Sf3b1, Sfrp1, Rpl15-ps3, Nt5dc2, Hspa5, Itga6, Whrn, Lbh, Polr2b, Myh7b, Tnks2, Ppp1ca, Hcfc1, Itgb1, Gss, Dbnl, Ell2, Uqcrc2, Hnrnpf, Maz, Mest, Rps10, Add1,
Psme4, Anapc5, Plxna2, Rack1, Ssrp1, Mdh2, Ckb, Ubc, Ubb, Cmah, Calm1, Tubb5, Tenm3, Ankrd11, Aldoc, Eif3a, Son, Glg1, Sparc, Pde6b, Rpl3-ps1, Ncor1, Odc1, Mtfr1l, Prdx1,
Psap, Slit3, Slc7a5, Ccnd1, Top2a, App, Flna, Chd4, Wnt7b, Rpsa, Gm7336, Kif1b, Hba-a1, Sec14l1, Ivns1abp, Atxn10, Nckap1, Podn, Tmem132a, Aprt, Sesn3, Nap1l4, Sptb, Col4a1, Usp34,
Plxna1, Macf1, H2az1, Rpl34-ps1, Ank3, Nopchap1, Akt1, Raly, Eif4a2, Calu, Tead1, Acly, Rpl8, Mapk1, Cp, Adamts18, Efnb2, Atp6v1g1, Trim44, AC152063, Aldoa, Carmil1, Cttn, Dhcr24, Ago1,
Tmem123, Arhgdia, Pdia3, Dctn1, Rpl26, Ckap5, Slc7a2, Dhx32, Pon2, Dag1, Ap3d1, Smarcc1, Gm10359, Tdrd7, Kpnb1, Spock1, Tcp1, Pygm, Rps5, Fmr1, Hdlbp, Ddx5, Fam120a, Ezr, Slc7a11,
Slc25a5, Epb41, Enc1, Gtf3c1, Pkm, Ablim1, Chrna4, Zc3h7b, Cdh4, Nav1, Stk39, Ppp2ca, Col4a6, Lgr4, Rgs8, Golga4, Cul7, Spag5, Vcp, Zwint, Atp6-ps, Rpl4, Eif3b, Nedd4, Setd7,
Brd2, Tnrc18, Rplp0, Srebf1, Supt6, Eif4h, Mybbp1a, Scd2, Gm6863, Mab21l1, Strip1, Ddb1, Dennd11, Tpm3, Ank2, Sf3b2, Tsnax, Vim, Gm10275, Knop1, Eif4g1, Hbs1l, Cct3, Lars2, Mycbp2,
Rcn1, Igfbp2, Parp1, Nisch, Kif1a, Actg1, Hmga1, Cd24a, Igfbpl1, Rpl7a, Ubr5, Gps1, Fbxo10, Hip1, Cltc, Prrc2b, D630045J12Rik, Serp1, Gm8797, Wdr6, Suco, Elp1, Klc1, Hsp90ab1, Add2,
R3hdml, Rpl13, Gcn1, Cand1, Igsf9, Trip12, Cct7, Etf1, Psip1, Hnrnpm, Hsp90aa1, Lamb1, Rai14, Tdg, G3bp1, Ubr4, Tcf25, Nectin3, Zbtb5, Cryba2, Mdk, Sipa1l3, Xpo7, Sptan1, Ctsl,
Arl6ip1, Epn3, Nacc1, Ptbp1, Ccnd2, Nek9, Hspd1, Ccnd3, Gbf1, Cryaa, Slc38a2, Gnas, Celsr2, Sec16a, Eif3c, Hnrnpu, Lrp1, Ghitm, Timp2, Rps2, Fat1, Plekhg1, Hspg2, Cbx5, Scp2,
Gm7536, Dync1h1, Cdv3, Hectd1, Sptbn2, Eid1, Tgfb2, Cyfip2, Aak1, Pgpep1, Fkbp4, Caprin1, Gm10123, Galnt2, Bnip3l, Fubp1, Rps6-ps4, Atp5f1a, Rpl7, Maged1, Eno1, Hspa4, Pip5kl1, Ppm1f, Rps23-ps1,
Smarca4, Btbd1, Myo1b, Myb, Rps12, Gprasp1, Hmgcr, Fasn, Gcsh, Bcl2l13, Sema5a, Wnk2, Cbfa2t2, Rpl39-ps1, Kif21a, Prmt1, P4hb, Bsg, Fkbp8, Pitx3, Ddx39b, Anapc1, Rpl14-ps1, Ttc3, Col4a5,
Eml2, Snrnp200, Ubb-ps, Pebp1, Glo1, Ptprf, Tsc22d1, Snx5, Ewsr1, Uchl1, Rps4x, Uqcrc1, Ctnnb1, Kcnd3, Hnrnpk, Surf4, Rplp1, Tuba1b, Zfp365, Usp5, Ywhag, Slc3a2, Nrdc, Tob1, Rbbp4,
Aldh7a1, Insig1, Ran, Tspan14, Eef1a1, Tkt, Flnb, Prrc2a, Bzw1, Prox1, Uba52rt, Neo1, Gpx1, Rps6ka2, Gapdh, Ctnna1, Gtf2i, Nono, Arf3, Stk26, Serpinh1, Fgfrl1, Dnajb1, Tubb4b, Psat1,
Rtn4, Hspa9, Myo6, Celf1, Iqgap1, Crygs, G3bp2, Prpf8, Gm12671, Mtch1, Lfng, Morf4l2, Eef2, Mtor, Basp1, Afdn, Gm12918, Lamp1, Arhgef12, Ywhaq, Lman2, Ppp6r1, Ptpru, Mt1, Tent5c,
Vit, Acss2, Gcg, Armcx2, Plxnb2, Zfp568, Etv5, Lrrc47, Atp2a2, Nfe2l1, Akap13, Stk38, Mcm2, Gm29216, Sf3b3, Parva, Tnpo1, Eif5a, Rpl3, Arvcf, Numa1, Aldh1a1, H3f3a, Adipor2, Cryab,
Eif2s3x, Nsd1, Fgfr1, Zfp106, Rpl6, Carhsp1, Uba1, Coro2b, Tmem72, Cnn3, Ktn1, Myh9, Gm15500, Ptpn11, Rpl10a-ps1, Txndc5, Ass1, Eif4b, Birc6, Asap2, Atp5f1b, Dlk1, Mlec, Psmd2, Trrap,
Fryl, Usp9x, Gldc, Rnf145, Ddx3x, Huwe1, Ganab, Rpl19, Igf2r, Gm4366, Trim28, Zfp185, Mbtps1, Nupr1, Crybb3, Crim1, Prpf19, Crocc, Aplp2, Cct5, Tuba1a, Rpn2, Eif4a-ps4, Aco2

Down-regulated or lower (499):
Irf2bp2, Tmem252, Mgarp, Mcc, Rpl9, Abhd4, Zfp488, Eif1, Rpl14, Rpl27a, Rpl27, Elavl4, Chrng, Trak1, Drd4, Tmprss11e, Tex264, Lrrc17, Hexb, Rufy3, Larp4b, Tdg-ps2, Ndufb2, Phkg1, Rps19,
Vwa5a, Sfrp2, Rps16, Rps20, Rnf180, Dynlrb1, Atp5mc1, Mob4, GM20678, Ahsa2, Csde1, Comt, Serf1, Cox6c, Cdh1, Slc39a1, Nop10, Luc7l2, Cul3, Ank1, Aldh1a7, Pnisr, Selenow, Lims1, Pgam2,
Cox20, Trafd1, Gm9794, Hmga2, Hsbp1, GM42419, Pabpc1, Rpl34, Efna5, Hnrnph3, Gstp2, Eif1b, Tmem176b, Gja3, Tnrc6b, Cpeb4, Mafb, Gm42715, Reep2, Tmod2, Gm10288, Rps7-ps3, mt-Nd6, Gatad2a, Smim3,
Churc1, Rpl37, Psenen, Eif4e, Gdi2, Gpm6b, Zbtb7b, Hbb-bt, Gm13394, Actb, Btf3, Map6, Peli1, Tppp3, Gtf2a1, Gm17131, Pla2g7, Tmem170b, Rps17, Mboat1, Ap1s2, Rpl11, Fscn1, Scn11a, Rbp3,
Rcan2, Cpt1a, Rrbp1, Tor1aip1, Lars1, Eif4g3, Fus, Gm5641, Trpc6, Ermap, Atp5mf, Pcdhga8, Cep44, Hmgb1, mt-Cytb, Lsm12, Pfn1, Ube2o, Rpl10-ps3, Ccdc117, Rnf19b, Sox1, Naca, Map1a, Crygc,
Pgap2, Manbal, Mturn, Rps3, B3gnt5, Crybb1, Megf9, Rpl35rt, Ralgds, Rpl38, Rffl, Dnajb2, Igf2bp2, Tubb2b, Cyyr1, Rpl39, Slc30a9, Fau, Rpl29, Slx1b, Hnrnpd, Ngfr, Cox7c, Otub1, Ybx3,
Cyp4v3, Maf, Eif5a2, Daam2, Ndufb4, Snrpn, Rpl21, Cryge, Bmper, Ube2k, Rtl8a, Pecam1, Rplp2, Ndufc1, Cpne7, Slc31a1, Inhca, Ftl1, Rps13, Prkag2, Fn3krp, Eif2s2, Rpl36a, Rpl37rt, Mocs2,
Lctl, Sh3bgrl3, Lim2, Tomm6, Hbb-bs, Rps28, Mapre3, Caprin2, Csrp2, Pgm5, Pdlim7, Jag1, Nrcam, Tubb4a, Ndufab1, Emilin2, Osbpl11, Spon1, Rpl37a, Atp5mk, Hnrnpa1, Atp1b3, Inpp5a, Rps12-ps3, Elp6,
Rps26, Pmp22, Jcad, Lsamp, Zmat4, Ppp1r14b, Fam43a, Rnasek, Rpl13a, Snrpd2, Tma7, Lgals1, Uchl5, Crygn, Rps25, mt-Nd1, Rpl10a, Gstp1, Actn2, Calb1, Uba52, AC149090, Nme2, Hspe1, Rpl31,
Rpl30, Tpm2, Cdh2, Hypk, Cd81, Cxxc5, Hnrnph1, Atp6v0e2, Trim6, Trim8, Anapc13, Sub1, Gm9531, Spry2, H2-T7, Vcp-rs, S100a11, Crygb, Mmachc, Rps27rt, Cnih2, Romo1, Sh3kbp1, Sulf2, Rps29,
Pappa, Rpl23a, Eif5b, Htra3, Rlim, Hspa8, Bcat1, Anp32b, Rps6, Dnaja1, Rpl15, Thsd4, Gm9385, Spg21, Gnaz, Cpeb3, Syt11, Synm, Hfe, Srsf5, mt-Nd2, Ogfrl1, Tex9, Ndufa3, Ptgfr,
Tox2, Atp8a1, Dipk2a, Faim2, Stx11, Epha5, Thbs1, Rnf113a1, Ggct, Plaat3, mt-Atp6, Sdk2, Ngef, Gata3, Atn1, Bfsp2, Nrep, Ywhae, Atrip, Map3k1, Mapk8ip1, Tmbim6, Cyrib, Vapa, Hnrnpa2b1,
Cdkn1c, Ubl7, Rpl41, Ppia, Bfsp1, Rpl5, Cryba1, Matn2, Atp5pf, Nat8l, Tdg-ps, Pdrg1, Snhg11, Upf3b, Cox6a1, Atf5, Lenep, Ceacam2, Mxd1, Hba-a2, Macir, Cryga, Rpl18a, Dnmbp, Pitrm1,
Mrps26, Chpt1, Draxin, Eapp, Tpt1, Gje1, Prkab2, Tubb2a, Frmd3, Lrrc20, Psma3, Rnaset2a, Tmsb10, Mims2, Myo7b, P3h2, Map1b, Rps21, Ferry3, Sptbn1, Rpl35a, Adrm1b, Krcc1, Ndufa1, Fam89a,
Ubl5, Gatad2b, GM9747, Gstm1, Btg1, Ccdc80, RP23-296K6, Igfbp4, Rpl17, Fkbp1a, Marcks, Atp5mc2, Rps11, Mrps21, Mip, Gm45038, Tacc1, Cbx3, Gnao1, Crygf, Cela1, Smap2, Btf3l4, Rps14, Gng5,
mt-Nd4, Ncam1, Cryba4, Cpeb2, Gas7, Rbm25, Nap1l1, Shank1, Itm2b, Gm21596, Gm42927, Rpl22l1, Myo18b, Adam10, Slirp, mt-Nd4l, Slc46a3, Tulp1, Pbld2, Asah1, AW822252, Sem1, Fth1, Tsc2, mt-Co2,
Sirt2, Myrf, Sfr1, Nhs, Cox7c-ps1, Ptges3, Kifc3, Khsrp, Capn3, Atp5me, Pacsin3, H2ac25, Crygd, Dpysl2, Pomp, Prdm16, Scamp5, Abtb2, Ywhaz, Hmox1, Utp11, Hmga1b, Gpr160, Zfand5, Sema3a,
Uqcrb, Qpct, Rpl28, mt-Nd5, Rps2-ps10, Pak2, Vegfa, mt-Co1, Kras, Rpl24, mt-Co3, Dnase2b, Ptp4a1, Stox2, Rps8, Azin2, Eif3j2, Zeb2, Ipo5, Msi2, Epb41l3, Herc4, Svbp, mt-Nd3, Clip3,
Aebp1, Bhmt2, Tmem176a, Cspg5, Grk1, Arl3, Rps23, Pkd1l1, Igfbp7, Hmgn3, Epb41l1, Optn, Ehd1, Gsn, Unc13c, Gm13722, Pdcd5, Stxbp6, Slc20a2, Lsm7, Tbca, Max, Ptprd, Fabp5, Snx22,
Tmod1, Ednrb, Arglu1, Cox6b1, Dynll1, Gja1, Nyap1, Ostf1, Klhl32, Birc7, Trex1, Hsf4, Paip1, Wdfy1, Rpl23, Mfap2, Atg3, Shc1, Wdr41, Tubb6, Antxr1, Klf13, Gm14308, Cnrip1
